# Piroxicam_A-172

Organism: Homo sapiens
Source: Harmonizome dataset Tahoe Therapeutics Tahoe 100M Perturbation Atlas
Set type: drug perturbation
Association: gene-drug perturbation associations by differential expression of gene following drug perturbation
Measurement: gene expression by RNA-seq

Piroxicam perturbation in A-172 cell line (Tahoe Therapeutics)

Increased expression (100):
- PODXL (podocalyxin like)
- COL5A1 (collagen type V alpha 1 chain)
- VEGFA (vascular endothelial growth factor A)
- BHLHE40 (basic helix-loop-helix family member e40)
- AKAP12 (A-kinase anchoring protein 12)
- CD44 (CD44 molecule (IN blood group))
- TMSB10 (thymosin beta 10)
- SPTBN1 (spectrin beta, non-erythrocytic 1)
- TRIO (trio Rho guanine nucleotide exchange factor)
- THBS2 (thrombospondin 2)
- KCNMA1 (potassium calcium-activated channel subfamily M alpha 1)
- MYH9 (myosin heavy chain 9)
- CALR (calreticulin)
- UBC (ubiquitin C)
- HLA-B (major histocompatibility complex, class I, B)
- AHNAK2 (AHNAK nucleoprotein 2)
- HSPA5 (heat shock protein family A (Hsp70) member 5)
- SQSTM1 (sequestosome 1)
- ITGA3 (integrin subunit alpha 3)
- FLNA (filamin A)
- NFE2L1 (NFE2 like bZIP transcription factor 1)
- NAV1 (neuron navigator 1)
- APP (amyloid beta precursor protein)
- ZMIZ1 (zinc finger MIZ-type containing 1)
- ITGB1 (integrin subunit beta 1)
- EIF4H (eukaryotic translation initiation factor 4H)
- PTMA (prothymosin alpha)
- P4HA2 (prolyl 4-hydroxylase subunit alpha 2)
- LOXL2 (lysyl oxidase like 2)
- FLNB (filamin B)
- LDHA (lactate dehydrogenase A)
- C1D (C1D nuclear receptor corepressor)
- NAV2 (neuron navigator 2)
- CALM2 (calmodulin 2)
- UBAP2L (ubiquitin associated protein 2 like)
- ARHGEF10 (Rho guanine nucleotide exchange factor 10)
- PRRC2C (proline rich coiled-coil 2C)
- EEF2 (eukaryotic translation elongation factor 2)
- SRRM2 (serine/arginine repetitive matrix 2)
- ACTG1 (actin gamma 1)
- L1CAM (L1 cell adhesion molecule)
- BNIP3L (BCL2 interacting protein 3 like)
- EEF1A1 (eukaryotic translation elongation factor 1 alpha 1)
- DKK3 (dickkopf Wnt signaling pathway inhibitor 3)
- COL4A2 (collagen type IV alpha 2 chain)
- TMSB4X (thymosin beta 4 X-linked)
- ITGA5 (integrin subunit alpha 5)
- PLEC (plectin)
- HSP90B1 (heat shock protein 90 beta family member 1)
- ARRDC3 (arrestin domain containing 3)
- PPP1R15A (protein phosphatase 1 regulatory subunit 15A)
- SFTPA2 (surfactant protein A2)
- COL18A1 (collagen type XVIII alpha 1 chain)
- LMNA (lamin A/C)
- OPTN (optineurin)
- CST3 (cystatin C)
- ENO1 (enolase 1)
- HNRNPH1 (heterogeneous nuclear ribonucleoprotein H1)
- YWHAG (tyrosine 3-monooxygenase/tryptophan 5-monooxygenase activation protein gamma)
- TNIP1 (TNFAIP3 interacting protein 1)
- MB21D2 (Mab-21 domain containing 2)
- SH3BP2 (SH3 domain binding protein 2)
- B2M (beta-2-microglobulin)
- ANXA6 (annexin A6)
- GPC1 (glypican 1)
- CAPN2 (calpain 2)
- ZFP36L1 (ZFP36 like 1 zinc finger CCCH-type)
- ANKRD11 (ankyrin repeat domain 11)
- SLC6A6 (solute carrier family 6 member 6)
- PIEZO1 (piezo type mechanosensitive ion channel component 1 (Er blood group))
- CTSB (cathepsin B)
- CAVIN1 (caveolae associated protein 1)
- BRD2 (bromodomain containing 2)
- SLC22A23 (solute carrier family 22 member 23)
- IGFN1 (immunoglobulin like and fibronectin type III domain containing 1)
- ACTN4 (actinin alpha 4)
- HNRNPU (heterogeneous nuclear ribonucleoprotein U)
- SERPINB6 (serpin family B member 6)
- RPS27A (ribosomal protein S27a)
- TPR (translocated promoter region, nuclear basket protein)
- FUS (FUS DNA/RNA binding protein)
- HDLBP (high density lipoprotein binding protein)
- COL7A1 (collagen type VII alpha 1 chain)
- DIP2C (DIP2 acetate--CoA ligase C (putative))
- LAMC1 (laminin subunit gamma 1)
- TSPAN9 (tetraspanin 9)
- TMED9 (transmembrane p24 trafficking protein 9)
- KDM3A (lysine demethylase 3A)
- SERPINE2 (serpin family E member 2)
- RFTN1 (raftlin, lipid raft linker 1)
- FAM107B (family with sequence similarity 107 member B)
- RPS3 (ribosomal protein S3)
- YWHAQ (tyrosine 3-monooxygenase/tryptophan 5-monooxygenase activation protein theta)
- YWHAE (tyrosine 3-monooxygenase/tryptophan 5-monooxygenase activation protein epsilon)
- RACK1 (receptor for activated C kinase 1)
- CSTB (cystatin B)
- MED15 (mediator complex subunit 15)
- NPM1 (nucleophosmin 1)
- CERS2 (ceramide synthase 2)
- SEC61G (SEC61 translocon subunit gamma)

Decreased expression (100):
SPARC, NDRG1, GAPDH, IFIT2, ZBTB20, VIM, DKK1, RSAD2, POTEF, PHLDA1, SERPINE1, DLG1, COL1A2, MYADM, S100A10, COL8A1, FBN1, DIRAS3, SEMA5A, GPC6, MX2, IFIH1, PDIA3, PLOD2, IFIT3,
ZC3HAV1, VCL, NUCKS1, HSP90AA1, FNDC3A, SUCNR1, RTN4, CUX1, SOD2, TIMP2, TAGLN2, TAOK1, MED13L, SRPK2, SLC38A1, ARL4C, PAFAH1B1, EIF2AK2, HERC4, ANKIB1, SEMA3C, PICALM, SBF2, PBX3, RHOBTB3,
TRAM1, SIPA1L3, ATRX, SLC38A2, RIGI, SETD5, TAPBP, ZNF207, RPS24, RICTOR, ARID4B, SEPTIN7, ITM2B, KCNQ5, NF1, PIAS1, USP34, RPL35A, PARD3, SAMD9, MLLT3, NBEAL1, FADS2, KIF13A, MAP1LC3B,
PDE4D, WARS1, FRMD5, BPTF, ESYT2, TUBA1B, MT1X, USP14, PARP14, MYOF, PRSS23, ZNF148, DDX60L, ANKRD12, DCBLD2, IFITM3, XPO1, PGK1, PERP, ADAM10, TPM4, TFPI, NFKBIZ, GNGT1, TENT5A
